# Cabozantinib (S-malate)_SNU-1

Organism: Homo sapiens
Source: Harmonizome dataset Tahoe Therapeutics Tahoe 100M Perturbation Atlas
Set type: drug perturbation
Association: gene-drug perturbation associations by differential expression of gene following drug perturbation
Measurement: gene expression by RNA-seq

Cabozantinib (S-malate) perturbation in SNU-1 cell line (Tahoe Therapeutics)

Increased expression (100):
PDE4B, HDAC9, ENOX1, SAMD4A, B3GALT1, PDE4D, PDGFC, SSBP2, NBEA, EFNA5, LPP, INPP4B, SRRM2, NFIA, PYGB, DSCAM, EXT1, RBMS3, ACTG1, TBL1XR1, CRIM1, FOXP1, EEF1A1, SMYD3, HSPA8,
IMMP2L, RBM39, ZNF292, ANKRD11, EIF1, ANK2, TMSB4X, EML4, EGFR, ZEB1, HNRNPA1, ADAM9, BACH2, RNF145, MSI2, PPP2R2A, HIVEP2, CAMTA1, KMT2E, NAP1L1, MBNL2, PRRC2C, ZFAND3, RPL4, ZNF608,
SPATS2L, RTN4, GARS1, CREB5, ZBTB20, SLC38A2, PNISR, AGAP1, PER1, IGF1R, ITGB1, UBR5, JMJD1C, EIF4B, LUC7L3, SCD, SEMA3A, NAMPT, PDE10A, COG5, CLIP1, NCKAP1, MTHFD1L, PRPF38B, ANP32B,
RPS6KA3, RAB27B, GPHN, ANKRD17, KDM3A, GSE1, TRERF1, PLCE1, FNDC3B, PPM1L, RERE, TRIO, SREBF2, PTPRG, SLC7A11, PGK1, NACA, HNRNPU, TCF7L2, KMT2C, ARID1B, MED13L, ARID1A, FNBP4, CCNL1

Decreased expression (100):
GAPDH, PTMA, PKM, NFAT5, BMP10, DLG1, HSP90AA1, S100A6, POTEF, STAT1, TOP2A, RHOA, SHC1, MYO5C, CCND1, ALDH3A2, SERPINB1, NQO1, HSPB1, PFN1, MKI67, EMP3, S100A4, TPM4, CITED2,
GLI3, LOXL3, ALDH1A2, LOC102724023, ENO1, TOB1, CALM2, FTL, ARL6IP1, TUBA1B, MYO5A, SMC4, PRDX2, MYL12B, DIAPH3, HJURP, MAP3K14, VDAC1, ARL2BP, PRDX1, KPNB1, HSPH1, RRM2, CD55, TUBB4B,
SUZ12, THBD, FER1L6, CENPE, IFI16, NAV2, CKAP2, RSPRY1, ZFP36L1, PLXNA2, PTMS, CALM1, ASPM, HSPA5, PNPT1, KNL1, ARF4, KIF18B, TPX2, PHLDA1, PNRC1, LDHA, DUSP6, TMPO, P4HA1,
TPI1, CYB5B, LATS2, AHNAK, IFITM2, SDK1, COX7A2, SPRY4, ERC2, RACK1, RHOB, SMIM44, KLF2, TIMP1, EIF2AK2, TACC3, CBX3, CBL, HILPDA, TRIOBP, KIAA0232, CDC25C, YWHAH, SLC9A1, RAB10
